Set: CPC017 MCF7 6H-cinobufagin-10.0
Species: Homo sapiens
Database: Enrichr library LINCS L1000 Chem Pert
Set type: genes differentially expressed after treatment with a drug or compound
Resource: https://clue.io/

Up-regulated or higher (137):
AASS, ABCF2, ACAP1, ADAMTS7, AKR1A1, AKR1B1, ALDOC, AMACR, AMDHD2, ANGPT2, ANGPTL2, APOO, AQP1, ARHGAP28, ARID5B, ASIC2, ASPH, ATP2B1, ATP5MJ, BAG4, BAHCC1, BAP1, BDH2, BHLHE40, BIN1,
BTN2A2, C11orf71, C2orf68, C6orf62, CA14, CACNA2D2, CACNG4, CACNG5, CALU, CAPN10, CARMIL1, CCL18, CCL19, CCND2, CCR1, CD44, CDH15, CEP104, CEP72, CHD7, CHD8, CLCN7, COL10A1, COL1A1, CSK,
CTRL, CYB561, CYTH2, DDX28, DKK3, DYRK1B, DYRK2, ECH1, EI24, EIF1AX, ELAVL1, ENTREP3, FBXW10B, FDFT1, FOXF1, FOXI1, FRY, GABRB3, GMFB, GPR107, GPR137, GRIK1, GRK6, GTSE1, H2BC4,
HAGH, HBB, HGD, HIGD1B, HIGD2A, HNF4G, HNRNPAB, HOMER2, IER3IP1, IFNA2, IKBKB, IL22RA1, IQGAP1, ITCH, ITGB1, ITPR1, IVNS1ABP, JUN, KANSL2, KAT6A, KCND3, KIF14, KLF9, KRT5, LAMB4,
LAP3, LDAH, MPP3, NABP1, NEMP1, NPR2, NUP93, NUSAP1, ODR4, OPRM1, PGRMC1, PNP, PPP2R5B, PPP2R5C, PRCP, PTPN22, RACGAP1, RAD50, REG1CP, SFI1, SH3BP5, SLC26A1, SORBS3, SPAG7, TAF1A,
TCF12, TLCD3A, TMT1A, UTP14A, WASHC3, WASHC4, WASHC5, ZKSCAN5, ZNF821, ZWILCH, ZXDB, ZXDC

Down-regulated or lower (90):
- OR1D2 (olfactory receptor family 1 subfamily D member 2)
- NRAS (NRAS proto-oncogene, GTPase)
- CENPC (centromere protein C)
- ZSCAN12 (zinc finger and SCAN domain containing 12)
- FOXO4 (forkhead box O4)
- TAT (tyrosine aminotransferase)
- EML3 (EMAP like 3)
- ARNT (aryl hydrocarbon receptor nuclear translocator)
- HOXA10 (homeobox A10)
- SUMO2 (small ubiquitin like modifier 2)
- GABPB1-IT1 (GABPB1 intronic transcript)
- COASY (Coenzyme A synthase)
- ACAA1 (acetyl-CoA acyltransferase 1)
- DTNA (dystrobrevin alpha)
- SKIC2 (SKI2 subunit of superkiller complex)
- PLS3 (plastin 3)
- FHL1 (four and a half LIM domains 1)
- POLR3F (RNA polymerase III subunit F)
- TRPV6 (transient receptor potential cation channel subfamily V member 6)
- CDK1 (cyclin dependent kinase 1)
- HSP90B1 (heat shock protein 90 beta family member 1)
- RNASEH2A (ribonuclease H2 subunit A)
- ARHGAP26 (Rho GTPase activating protein 26)
- CDC6 (cell division cycle 6)
- SPINK2 (serine peptidase inhibitor Kazal type 2)
- DCAF16 (DDB1 and CUL4 associated factor 16)
- SSTR3 (somatostatin receptor 3)
- NT5DC2 (5'-nucleotidase domain containing 2)
- PPP1R17 (protein phosphatase 1 regulatory subunit 17)
- BLMH (bleomycin hydrolase)
- CPOX (coproporphyrinogen oxidase)
- TIAM1 (TIAM Rac1 associated GEF 1)
- CALCRL (calcitonin receptor like receptor)
- ZNF586 (zinc finger protein 586)
- GPR161 (G protein-coupled receptor 161)
- MNAT1 (MNAT1 component of CDK activating kinase)
- UBR5 (ubiquitin protein ligase E3 component n-recognin 5)
- CSNK1A1 (casein kinase 1 alpha 1)
- HOXD10 (homeobox D10)
- ACTL7A (actin like 7A)
- RGS9 (regulator of G protein signaling 9)
- PPY (pancreatic polypeptide)
- EXOC1 (exocyst complex component 1)
- GFI1 (growth factor independent 1 transcriptional repressor)
- SF1 (splicing factor 1)
- IPO13 (importin 13)
- HLA-DRA (major histocompatibility complex, class II, DR alpha)
- KCNQ4 (potassium voltage-gated channel subfamily Q member 4)
- PDGFRL (platelet derived growth factor receptor like)
- PRDM14 (PR/SET domain 14)
- DNAJC4 (DnaJ heat shock protein family (Hsp40) member C4)
- PLP1 (proteolipid protein 1)
- EFCAB11 (EF-hand calcium binding domain 11)
- EPAS1 (endothelial PAS domain protein 1)
- JHY (junctional cadherin complex regulator)
- PLXNA1 (plexin A1)
- MELK (maternal embryonic leucine zipper kinase)
- CPNE6 (copine 6)
- TRAPPC6A (trafficking protein particle complex subunit 6A)
- TMEM109 (transmembrane protein 109)
- ASB4 (ankyrin repeat and SOCS box containing 4)
- DICER1 (dicer 1, ribonuclease III)
- ABCG1 (ATP binding cassette subfamily G member 1)
- CTSD (cathepsin D)
- ATXN7L1 (ataxin 7 like 1)
- ZMYND11 (zinc finger MYND-type containing 11)
- PPP1R16B (protein phosphatase 1 regulatory subunit 16B)
- DOCK6 (dedicator of cytokinesis 6)
- CFLAR (CASP8 and FADD like apoptosis regulator)
- COPB2 (coat protein complex I subunit beta 2)
- ARNT2 (aryl hydrocarbon receptor nuclear translocator 2)
- ZPBP (zona pellucida binding protein)
- CPA4 (carboxypeptidase A4)
- GNAT1 (G protein subunit alpha transducin 1)
- COL4A1 (collagen type IV alpha 1 chain)
- WASHC4 (WASH complex subunit 4)
- ARHGAP35 (Rho GTPase activating protein 35)
- GGA2 (golgi associated, gamma adaptin ear containing, ARF binding protein 2)
- PAK6 (p21 (RAC1) activated kinase 6)
- LPGAT1 (lysophosphatidylglycerol acyltransferase 1)
- AFM (afamin)
- HSPH1 (heat shock protein family H (Hsp110) member 1)
- HGFAC (HGF activator)
- C6orf62 (chromosome 6 open reading frame 62)
- TLR8 (toll like receptor 8)
- IGHM (immunoglobulin heavy constant mu)
- NPEPL1 (aminopeptidase like 1)
- ICAM3 (intercellular adhesion molecule 3)
- ACTG1 (actin gamma 1)
- CRY2 (cryptochrome circadian regulator 2)
